Organism: Homo sapiens
Source: Enrichr library LINCS L1000 Chem Pert
Set type: genes differentially expressed after treatment with a drug or compound
Resource: https://clue.io/

Up-regulated or higher (42):
- ASMT (acetylserotonin O-methyltransferase)
- ARID1A (AT-rich interaction domain 1A)
- C6orf62 (chromosome 6 open reading frame 62)
- MVB12B (multivesicular body subunit 12B)
- DNTTIP2 (deoxynucleotidyltransferase terminal interacting protein 2)
- ESRP2 (epithelial splicing regulatory protein 2)
- PLEKHH3 (pleckstrin homology, MyTH4 and FERM domain containing H3)
- HCG4B (HLA complex group 4B)
- CPS1 (carbamoyl-phosphate synthase 1)
- RETREG2 (reticulophagy regulator family member 2)
- NUCB1 (nucleobindin 1)
- EIF4B (eukaryotic translation initiation factor 4B)
- GGCX (gamma-glutamyl carboxylase)
- DPT (dermatopontin)
- BHMT2 (betaine--homocysteine S-methyltransferase 2)
- B4GALT1 (beta-1,4-galactosyltransferase 1)
- STX1A (syntaxin 1A)
- DPYD (dihydropyrimidine dehydrogenase)
- BABAM2 (BRISC and BRCA1 A complex member 2)
- BNC1 (basonuclin zinc finger protein 1)
- RBM6 (RNA binding motif protein 6)
- AAK1 (AP2 associated kinase 1)
- PMAIP1 (phorbol-12-myristate-13-acetate-induced protein 1)
- PSMA7 (proteasome 20S subunit alpha 7)
- ADD3 (adducin 3)
- COL10A1 (collagen type X alpha 1 chain)
- BDH2 (3-hydroxybutyrate dehydrogenase 2)
- P4HA2 (prolyl 4-hydroxylase subunit alpha 2)
- EI24 (EI24 autophagy associated transmembrane protein)
- OXA1L (OXA1L mitochondrial inner membrane insertase)
- ACTL7A (actin like 7A)
- FUBP1 (far upstream element binding protein 1)
- ADA (adenosine deaminase)
- CAPN9 (calpain 9)
- WWC2 (WW and C2 domain containing 2)
- ASPH (aspartate beta-hydroxylase)
- CASP8 (caspase 8)
- NALF2 (NALCN channel auxiliary factor 2)
- TWF2 (twinfilin actin binding protein 2)
- KLF9 (KLF transcription factor 9)
- DBP (D-box binding PAR bZIP transcription factor)
- CLPX (caseinolytic mitochondrial matrix peptidase chaperone subunit X)

Down-regulated or lower (46):
ABAT, ABCA1, ACOX1, ADAM17, AHR, AKR1B1, ALDH3A2, ALDOB, ALG8, API5, B9D1, BAD, BCLAF1, CALM1, CAPN10, CASQ2, CCNF, CD24, CHD8, CRB1, DMP1, DOCK6, H2BC8, HINT1, HLA-DMA,
HSPH1, HUS1, INF2, ING1, ITCH, ITPR1, KCND3, KIAA0509, MCTP1, MELK, NRCAM, PTPN1, RAMP2, RPL18, TBC1D1, TOMM70, UBE3C, ZNF783, ZNHIT2, ZWINT, ZXDB

Set: CPC014 A375 6H-hy-11066-10.0
